Set: LJP007 HT29 24H-NVP-BGT226-3.33
Species: Homo sapiens
Database: Enrichr library LINCS L1000 Chem Pert
Set type: genes differentially expressed after treatment with a drug or compound
Resource: https://clue.io/

Up-regulated or higher (157):
SPOCK1, RELB, CTSL, DOCK9, NTRK2, FOSL1, WNT5A, ATG14, EIF1, AMDHD2, STX1A, PILRB, ITGA5, SLPI, GOLGA8A, MIR22HG, HEY1, CYTH1, BMP7, PDGFRL, CST1, NUPR1, NR3C1, CHI3L1, BTG3,
MAPKBP1, DNAJB2, TOB2, NFKBIA, GOLGA8B, SULT1A1, LOX, ISG20, FERMT2, TNFAIP3, DCLK1, CYB5R1, KDM5B, BAG3, OSER1, IRS1, HERC6, KLHL21, ABCF3, HBP1, FOSL2, YPEL5, HSPA1A, DLG5, GADD45B,
ERBB4, FN1, SLC7A11, IRF9, ABCC1, MX1, SQSTM1, MLPH, CHIC2, CYP4B1, DDIT3, ZNF394, ABCA1, ATP6V0E1, COLGALT2, TBX3, TIMP3, RSRC2, CES1, KDM5A, FBN2, EMP1, CLEC2B, EAPP, SERPINA1,
GPRC5A, COL4A5, IFIT1, KCNK1, PTGS2, SAT1, KRT19, GPATCH8, CAPG, NAV2, ENO2, LAMP5, LAMC2, LAPTM4B, NOTCH2NLA, KYNU, PPP1R15A, UBXN7, HSPB8, CD55, RGS16, MEF2C, SIK3, HLA-E, TUFT1,
AKR1C1, IFRD1, ENTREP1, GULP1, IFI44L, IL6R, CDKN1A, LPIN1, STC1, TMEM87A, COL9A2, CHMP1B, IER5, COL2A1, TM4SF1, HERC5, CLDN18, NR4A3, SLC2A3, RB1CC1, NPIPB3, KRT18, THBS4, NXF1, IL6ST,
PLAUR, ISG15, ABHD4, ITPR1, BCL2, VWA5A, CCNL1, ATF3, CADM1, RALA, KLHL24, LAMA3, NIBAN1, TNIP1, FOSB, GRAMD2B, AKAP13, KLF4, ETV1, PHF1, CUX1, DUSP1, IDS, LAMB3, DNAJB9,
RETREG1, HERPUD1, TRPS1, EGFL6, BTG1, STC2, SFN

Down-regulated or lower (135):
- SNRPB (small nuclear ribonucleoprotein polypeptides B and B1)
- GPI (glucose-6-phosphate isomerase)
- POLE2 (DNA polymerase epsilon 2, accessory subunit)
- HOXA10 (homeobox A10)
- TAGLN2 (transgelin 2)
- MAL (mal, T cell differentiation protein (MAL blood group))
- PRDX4 (peroxiredoxin 4)
- TIMM9 (translocase of inner mitochondrial membrane 9)
- ASF1B (anti-silencing function 1B histone chaperone)
- PGRMC1 (progesterone receptor membrane component 1)
- CLIC4 (CLIC family member 4)
- SLC27A2 (solute carrier family 27 member 2)
- TFDP1 (transcription factor Dp-1)
- PTGDS (prostaglandin D2 synthase)
- OLFM4 (olfactomedin 4)
- RPA1 (replication protein A1)
- SKIC8 (SKI8 subunit of superkiller complex)
- NR2F2 (nuclear receptor subfamily 2 group F member 2)
- QDPR (quinoid dihydropteridine reductase)
- STMN1 (stathmin 1)
- LGALS3BP (galectin 3 binding protein)
- CREG1 (cellular repressor of E1A stimulated genes 1)
- TMPO (thymopoietin)
- S100A9 (S100 calcium binding protein A9)
- HMGB3 (high mobility group box 3)
- PPIC (peptidylprolyl isomerase C)
- UNG (uracil DNA glycosylase)
- ABAT (4-aminobutyrate aminotransferase)
- MTHFD1 (methylenetetrahydrofolate dehydrogenase, cyclohydrolase and formyltetrahydrofolate synthetase 1)
- ABCE1 (ATP binding cassette subfamily E member 1)
- COX11 (cytochrome c oxidase copper chaperone COX11)
- PAICS (phosphoribosylaminoimidazole carboxylase and phosphoribosylaminoimidazolesuccinocarboxamide synthase)
- PIP4K2B (phosphatidylinositol-5-phosphate 4-kinase type 2 beta)
- TYMS (thymidylate synthetase)
- CCNB2 (cyclin B2)
- ADIRF (adipogenesis regulatory factor)
- DCXR (dicarbonyl and L-xylulose reductase)
- SUV39H1 (SUV39H1 histone lysine methyltransferase)
- KCTD12 (potassium channel tetramerization domain containing 12)
- SORL1 (sortilin related receptor 1)
- UBE2C (ubiquitin conjugating enzyme E2 C)
- PCCB (propionyl-CoA carboxylase subunit beta)
- ARHGDIB (Rho GDP dissociation inhibitor beta)
- CD24 (CD24 molecule)
- PCNA (proliferating cell nuclear antigen)
- MRPL12 (mitochondrial ribosomal protein L12)
- GRWD1 (glutamate rich WD repeat containing 1)
- NAT1 (N-acetyltransferase 1)
- PSMG1 (proteasome assembly chaperone 1)
- MYH10 (myosin heavy chain 10)
- MCM6 (minichromosome maintenance complex component 6)
- SRM (spermidine synthase)
- FERMT1 (FERM domain containing kindlin 1)
- ENPP2 (ectonucleotide pyrophosphatase/phosphodiesterase 2)
- LMNB1 (lamin B1)
- PRPS2 (phosphoribosyl pyrophosphate synthetase 2)
- FXYD2 (FXYD domain containing ion transport regulator 2)
- GATM (glycine amidinotransferase)
- THY1 (Thy-1 cell surface antigen)
- ADISSP (adipose secreted signaling protein)
- DHFR (dihydrofolate reductase)
- SUPV3L1 (Suv3 like RNA helicase)
- H4C3 (H4 clustered histone 3)
- PDLIM1 (PDZ and LIM domain 1)
- PAFAH1B3 (platelet activating factor acetylhydrolase 1b catalytic subunit 3)
- DDHD2 (DDHD domain containing 2)
- CDC20 (cell division cycle 20)
- NME1 (NME/NM23 nucleoside diphosphate kinase 1)
- PCLAF (PCNA clamp associated factor)
- XPO7 (exportin 7)
- TMEM176A (transmembrane protein 176A)
- AKR7A2 (aldo-keto reductase family 7 member A2)
- PPA1 (inorganic pyrophosphatase 1)
- CEACAM5 (CEA cell adhesion molecule 5)
- SLC12A2 (solute carrier family 12 member 2)
- YKT6 (YKT6 vesicular SNARE protein)
- GRB14 (growth factor receptor bound protein 14)
- PLK1 (polo like kinase 1)
- DCK (deoxycytidine kinase)
- TUSC3 (tumor suppressor candidate 3)
- FABP5 (fatty acid binding protein 5)
- LYPLA1 (lysophospholipase 1)
- MCAM (melanoma cell adhesion molecule)
- PXMP2 (peroxisomal membrane protein 2)
- ETFB (electron transfer flavoprotein subunit beta)
- NCAPD3 (non-SMC condensin II complex subunit D3)
- BIRC5 (baculoviral IAP repeat containing 5)
- MAD2L1 (mitotic arrest deficient 2 like 1)
- RANBP1 (RAN binding protein 1)
- CCNA2 (cyclin A2)
- AGPAT5 (1-acylglycerol-3-phosphate O-acyltransferase 5)
- CDK4 (cyclin dependent kinase 4)
- LEPR (leptin receptor)
- HPRT1 (hypoxanthine phosphoribosyltransferase 1)
- FABP1 (fatty acid binding protein 1)
- TMEM176B (transmembrane protein 176B)
- CD46 (CD46 molecule)
- RRM2 (ribonucleotide reductase regulatory subunit M2)
- TOP2A (DNA topoisomerase II alpha)
- ICMT (isoprenylcysteine carboxyl methyltransferase)
- ACOT7 (acyl-CoA thioesterase 7)
- TIMM17B (translocase of inner mitochondrial membrane 17B)
- IDH2 (isocitrate dehydrogenase (NADP(+)) 2)
- RBBP4 (RB binding protein 4, chromatin remodeling factor)
- CXCL12 (C-X-C motif chemokine ligand 12)
- TP53 (tumor protein p53)
- RFC3 (replication factor C subunit 3)
- LIG1 (DNA ligase 1)
- GINS2 (GINS complex subunit 2)
- ATP1B1 (ATPase Na+/K+ transporting subunit beta 1)
- HBB (hemoglobin subunit beta)
- PIN1 (peptidylprolyl cis/trans isomerase, NIMA-interacting 1)
- FEN1 (flap structure-specific endonuclease 1)
- IGL (immunoglobulin lambda locus)
- PRDX2 (peroxiredoxin 2)
- SERPINE2 (serpin family E member 2)
- HMGB2 (high mobility group box 2)
- PSIP1 (PC4 and SRSF1 interacting protein 1)
- OLFML3 (olfactomedin like 3)
- CDC25B (cell division cycle 25B)
- MCM4 (minichromosome maintenance complex component 4)
- FXYD5 (FXYD domain containing ion transport regulator 5)
- CEACAM7 (CEA cell adhesion molecule 7)
- GEMIN4 (gem nuclear organelle associated protein 4)
- ANP32A (acidic nuclear phosphoprotein 32 family member A)
- SKP2 (S-phase kinase associated protein 2)
- JCHAIN (joining chain of multimeric IgA and IgM)
- HMMR (hyaluronan mediated motility receptor)
- TMEM97 (transmembrane protein 97)
- SRSF1 (serine and arginine rich splicing factor 1)
- PYCR1 (pyrroline-5-carboxylate reductase 1)
- MCM2 (minichromosome maintenance complex component 2)
- CDK1 (cyclin dependent kinase 1)
- EZH2 (enhancer of zeste 2 polycomb repressive complex 2 subunit)
- HMGCS2 (3-hydroxy-3-methylglutaryl-CoA synthase 2)
